Organism: Homo sapiens
Source: DSigDB
Evidence: expression signature from Connectivity Map microarrays

Up in HL60 cells (1):
PPP3R1

Down in PC3 cells (1):
RAD23B

Compound: demecarium bromide
